Organism: Homo sapiens
Source: Harmonizome dataset Carcinogenome Chemical Perturbation Carcinogenicity Signatures
Set type: small molecule perturbation
Association: gene-small molecule perturbation associations by differential expression of gene following small molecule perturbation
Measurement: gene expression by L1000 assay

Increased expression (37):
RPL39L, CARMIL1, CBR3, TLR4, CHMP6, SNAP25, P4HTM, STK10, LCN2, TIAM1, CGRRF1, CCL2, PHKG2, NSDHL, NENF, DHDDS, WRN, CLPX, BIRC2, CHN1, CKS1B, ADAT1, JADE2, ITGA7, SERPINB8,
HLA-DRA, ACKR1, TIMP4, CHEK2, TTC27, CST3, DCTPP1, PLEKHJ1, OXSR1, TAC4, WDR43, FPGS

Decreased expression (46):
- GNAS (GNAS complex locus)
- DUSP6 (dual specificity phosphatase 6)
- PECR (peroxisomal trans-2-enoyl-CoA reductase)
- ZDHHC6 (zDHHC palmitoyltransferase 6)
- MRPS2 (mitochondrial ribosomal protein S2)
- PPP2R3C (protein phosphatase 2 regulatory subunit B''gamma)
- MAP7 (microtubule associated protein 7)
- KDM3A (lysine demethylase 3A)
- TRAP1 (TNF receptor associated protein 1)
- LDHD (lactate dehydrogenase D)
- TSEN2 (tRNA splicing endonuclease subunit 2)
- OXA1L (OXA1L mitochondrial inner membrane insertase)
- CPSF4 (cleavage and polyadenylation specific factor 4)
- ST6GALNAC2 (ST6 N-acetylgalactosaminide alpha-2,6-sialyltransferase 2)
- MAPK13 (mitogen-activated protein kinase 13)
- CTNND1 (catenin delta 1)
- ATP6V1D (ATPase H+ transporting V1 subunit D)
- NGRN (neugrin, neurite outgrowth associated)
- CSRNP3 (cysteine and serine rich nuclear protein 3)
- STAT1 (signal transducer and activator of transcription 1)
- SESN1 (sestrin 1)
- TACR1 (tachykinin receptor 1)
- STAP1 (signal transducing adaptor family member 1)
- RGCC (regulator of cell cycle)
- TMEM204 (transmembrane protein 204)
- MC4R (melanocortin 4 receptor)
- FAM163A (family with sequence similarity 163 member A)
- HOXC13 (homeobox C13)
- SLC2A6 (solute carrier family 2 member 6)
- SLC47A1 (solute carrier family 47 member 1)
- CCDC28A (coiled-coil domain containing 28A)
- SART1 (spliceosome associated factor 1, recruiter of U4/U6.U5 tri-snRNP)
- LMTK2 (lemur tail kinase 2)
- MBOAT2 (membrane bound glycerophospholipid O-acyltransferase 2)
- CDADC1 (cytidine and dCMP deaminase domain containing 1)
- VEZT (vezatin, adherens junctions transmembrane protein)
- ADGRF5 (adhesion G protein-coupled receptor F5)
- UBXN2B (UBX domain protein 2B)
- LIME1 (Lck interacting transmembrane adaptor 1)
- RPS6KA6 (ribosomal protein S6 kinase A6)
- SLC45A2 (solute carrier family 45 member 2)
- TLCD3A (TLC domain containing 3A)
- OCA2 (OCA2 melanosomal transmembrane protein)
- SCARB1 (scavenger receptor class B member 1)
- TDRD3 (tudor domain containing 3)
- ZNF112 (zinc finger protein 112)

Gene list: CRCGN011_HEPG2_24H:N22
coumophos 2.48 um perturbation at 24 h in HEPG2 (Carcinogenome)
